# LJP006 BT20 24H-CGP-60474-0.12

Organism: Homo sapiens
Source: Enrichr library LINCS L1000 Chem Pert
Set type: genes differentially expressed after treatment with a drug or compound
Resource: https://clue.io/

Up-regulated or higher (129):
- ACSS3 (acyl-CoA synthetase short chain family member 3)
- ACTA2 (actin alpha 2, smooth muscle)
- ADH1B (alcohol dehydrogenase 1B (class I), beta polypeptide)
- ALB (albumin)
- ALG13 (ALG13 UDP-N-acetylglucosaminyltransferase subunit)
- AP3S1 (adaptor related protein complex 3 subunit sigma 1)
- ASNS (asparagine synthetase (glutamine-hydrolyzing))
- ASPN (asporin)
- ATP2B1 (ATPase plasma membrane Ca2+ transporting 1)
- BGN (biglycan)
- BTG3 (BTG anti-proliferation factor 3)
- C5AR1 (complement C5a receptor 1)
- CADM1 (cell adhesion molecule 1)
- CALD1 (caldesmon 1)
- CCL20 (C-C motif chemokine ligand 20)
- CCL4 (C-C motif chemokine ligand 4)
- CCN2 (cellular communication network factor 2)
- CD320 (CD320 molecule)
- CD74 (CD74 molecule)
- CFB (complement factor B)
- CHI3L1 (chitinase 3 like 1)
- CKAP4 (cytoskeleton associated protein 4)
- COL11A1 (collagen type XI alpha 1 chain)
- COL1A1 (collagen type I alpha 1 chain)
- COL21A1 (collagen type XXI alpha 1 chain)
- COL6A3 (collagen type VI alpha 3 chain)
- COMP (cartilage oligomeric matrix protein)
- COXFA4L2 (cytochrome c oxidase hypoxia associated subunit FA4L2)
- CXCL8 (C-X-C motif chemokine ligand 8)
- CYP2J2 (cytochrome P450 family 2 subfamily J member 2)
- DNAJC10 (DnaJ heat shock protein family (Hsp40) member C10)
- DST (dystonin)
- ECHDC2 (enoyl-CoA hydratase domain containing 2)
- ECM1 (extracellular matrix protein 1)
- EGR1 (early growth response 1)
- ELN (elastin)
- ENO2 (enolase 2)
- ENPP1 (ectonucleotide pyrophosphatase/phosphodiesterase 1)
- ERBB4 (erb-b2 receptor tyrosine kinase 4)
- ESD (esterase D)
- ESR1 (estrogen receptor 1)
- F3 (coagulation factor III, tissue factor)
- FGF13 (fibroblast growth factor 13)
- FLRT2 (fibronectin leucine rich transmembrane protein 2)
- GGH (gamma-glutamyl hydrolase)
- GLIPR1 (GLI pathogenesis related 1)
- GNLY (granulysin)
- GOLGA8B (golgin A8 family member B)
- GPC4 (glypican 4)
- GPM6A (glycoprotein M6A)
- GPNMB (glycoprotein nmb)
- GSAP (gamma-secretase activating protein)
- GUSBP3 (GUSB pseudogene 3)
- HLA-DPB1 (major histocompatibility complex, class II, DP beta 1)
- HLA-DRA (major histocompatibility complex, class II, DR alpha)
- HP (haptoglobin)
- IDS (iduronate 2-sulfatase)
- IFI16 (interferon gamma inducible protein 16)
- IFRD2 (interferon related developmental regulator 2)
- IGFBP2 (insulin like growth factor binding protein 2)
- IGFBP3 (insulin like growth factor binding protein 3)
- ITGAV (integrin subunit alpha V)
- ITM2A (integral membrane protein 2A)
- KCNMA1 (potassium calcium-activated channel subfamily M alpha 1)
- LEF1 (lymphoid enhancer binding factor 1)
- LTBP1 (latent transforming growth factor beta binding protein 1)
- LYN (LYN proto-oncogene, Src family tyrosine kinase)
- MAN2A1 (mannosidase alpha class 2A member 1)
- MCCC2 (methylcrotonyl-CoA carboxylase subunit 2)
- MCOLN1 (mucolipin TRP cation channel 1)
- MDFIC (MyoD family inhibitor domain containing)
- METRN (meteorin, glial cell differentiation regulator)
- MLLT11 (MLLT11 transcription factor 7 cofactor)
- MOXD1 (monooxygenase DBH like 1)
- MXRA5 (matrix remodeling associated 5)
- MXRA7 (matrix remodeling associated 7)
- NDFIP1 (Nedd4 family interacting protein 1)
- ORM1 (orosomucoid 1)
- PALLD (palladin, cytoskeletal associated protein)
- PDE4A (phosphodiesterase 4A)
- PECR (peroxisomal trans-2-enoyl-CoA reductase)
- PGGHG (protein-glucosylgalactosylhydroxylysine glucosidase)
- PIK3R1 (phosphoinositide-3-kinase regulatory subunit 1)
- PLEKHB1 (pleckstrin homology domain containing B1)
- PLIN1 (perilipin 1)
- PLVAP (plasmalemma vesicle associated protein)
- PRKAR2B (protein kinase cAMP-dependent type II regulatory subunit beta)
- PTN (pleiotrophin)
- RAMP1 (receptor activity modifying protein 1)
- RBP1 (retinol binding protein 1)
- RBP4 (retinol binding protein 4)
- REEP5 (receptor accessory protein 5)
- RHOBTB3 (Rho related BTB domain containing 3)
- RORA (RAR related orphan receptor A)
- RRAGD (Ras related GTP binding D)
- SCARB2 (scavenger receptor class B member 2)
- SCD (stearoyl-CoA desaturase)
- SCG5 (secretogranin V)
- SDC2 (syndecan 2)
- SEMA3A (semaphorin 3A)
- SERPINA5 (serpin family A member 5)
- SERPINE2 (serpin family E member 2)
- SERPINF1 (serpin family F member 1)
- SGCB (sarcoglycan beta)
- SH3GL3 (SH3 domain containing GRB2 like 3, endophilin A3)
- SLC39A6 (solute carrier family 39 member 6)
- SMYD3 (SET and MYND domain containing 3)
- SORT1 (sortilin 1)
- SRPRA (SRP receptor subunit alpha)
- SSR4 (signal sequence receptor subunit 4)
- STC1 (stanniocalcin 1)
- STEAP1 (STEAP family member 1)
- STXBP6 (syntaxin binding protein 6)
- TAGLN (transgelin)
- TF (transferrin)
- THBS1 (thrombospondin 1)
- THBS2 (thrombospondin 2)
- THBS4 (thrombospondin 4)
- THY1 (Thy-1 cell surface antigen)
- TIMP3 (TIMP metallopeptidase inhibitor 3)
- TMSB15A (thymosin beta 15A)
- TNC (tenascin C)
- TPP1 (tripeptidyl peptidase 1)
- TSPAN13 (tetraspanin 13)
- TSPAN7 (tetraspanin 7)
- TUSC3 (tumor suppressor candidate 3)
- TYROBP (transmembrane immune signaling adaptor TYROBP)
- VNN1 (vanin 1)
- XIST (X inactive specific transcript)

Down-regulated or lower (121):
- ABCF3 (ATP binding cassette subfamily F member 3)
- ABL1 (ABL proto-oncogene 1, non-receptor tyrosine kinase)
- AKR1B10 (aldo-keto reductase family 1 member B10)
- ARID4B (AT-rich interaction domain 4B)
- ARL6IP1 (ARL6 interacting reticulophagy regulator 1)
- ASPM (assembly factor for spindle microtubules)
- ATG3 (autophagy related 3)
- ATMIN (ATM interactor)
- AURKA (aurora kinase A)
- BMP7 (bone morphogenetic protein 7)
- BUB1 (BUB1 mitotic checkpoint serine/threonine kinase)
- CBR3 (carbonyl reductase 3)
- CCNA2 (cyclin A2)
- CCNB2 (cyclin B2)
- CCNF (cyclin F)
- CDC20 (cell division cycle 20)
- CDC25B (cell division cycle 25B)
- CDCA3 (cell division cycle associated 3)
- CDCA8 (cell division cycle associated 8)
- CDH1 (cadherin 1)
- CDKN3 (cyclin dependent kinase inhibitor 3)
- CEACAM5 (CEA cell adhesion molecule 5)
- CENPA (centromere protein A)
- CENPF (centromere protein F)
- CKS2 (CDC28 protein kinase regulatory subunit 2)
- CLTA (clathrin light chain A)
- CSE1L (chromosome segregation 1 like)
- CTBP2 (C-terminal binding protein 2)
- DKK1 (dickkopf Wnt signaling pathway inhibitor 1)
- DLGAP5 (DLG associated protein 5)
- DNAJB1 (DnaJ heat shock protein family (Hsp40) member B1)
- EIF6 (eukaryotic translation initiation factor 6)
- ERBB2 (erb-b2 receptor tyrosine kinase 2)
- FCGBP (Fc gamma binding protein)
- FGFR2 (fibroblast growth factor receptor 2)
- FHL2 (four and a half LIM domains 2)
- FOXO3 (forkhead box O3)
- FZD7 (frizzled class receptor 7)
- GATA3 (GATA binding protein 3)
- GLDC (glycine decarboxylase)
- GPSM2 (G protein signaling modulator 2)
- H2AX (H2A.X variant histone)
- HMGCS1 (3-hydroxy-3-methylglutaryl-CoA synthase 1)
- HMOX1 (heme oxygenase 1)
- HOXC6 (homeobox C6)
- HPGD (15-hydroxyprostaglandin dehydrogenase)
- HSPA1A (heat shock protein family A (Hsp70) member 1A)
- HSPA8 (heat shock protein family A (Hsp70) member 8)
- HSPH1 (heat shock protein family H (Hsp110) member 1)
- IGFBP4 (insulin like growth factor binding protein 4)
- IGFBP6 (insulin like growth factor binding protein 6)
- IGKV1-5 (immunoglobulin kappa variable 1-5)
- IMPA2 (inositol monophosphatase 2)
- JPT1 (Jupiter microtubule associated homolog 1)
- JUP (junction plakoglobin)
- KAZN (kazrin, periplakin interacting protein)
- KIF20A (kinesin family member 20A)
- KIF23 (kinesin family member 23)
- KLK5 (kallikrein related peptidase 5)
- KLK6 (kallikrein related peptidase 6)
- KRT14 (keratin 14)
- KRT15 (keratin 15)
- KRT17 (keratin 17)
- KRT5 (keratin 5)
- KRT6B (keratin 6B)
- KRT7 (keratin 7)
- LASP1 (LIM and SH3 protein 1)
- LBR (lamin B receptor)
- MALL (mal, T cell differentiation protein like)
- MELK (maternal embryonic leucine zipper kinase)
- MKI67 (marker of proliferation Ki-67)
- MMP7 (matrix metallopeptidase 7)
- MRPL18 (mitochondrial ribosomal protein L18)
- MYBPC1 (myosin binding protein C1)
- NDC80 (NDC80 kinetochore complex component)
- NEK2 (NIMA related kinase 2)
- NET1 (neuroepithelial cell transforming 1)
- NMI (N-myc and STAT interactor)
- NNMT (nicotinamide N-methyltransferase)
- NR2F6 (nuclear receptor subfamily 2 group F member 6)
- NRIP1 (nuclear receptor interacting protein 1)
- NSFL1C (NSFL1 cofactor)
- NUSAP1 (nucleolar and spindle associated protein 1)
- OPN3 (opsin 3)
- PCNA (proliferating cell nuclear antigen)
- PLK1 (polo like kinase 1)
- PRKCD (protein kinase C delta)
- PSMB8 (proteasome 20S subunit beta 8)
- PSMD11 (proteasome 26S subunit, non-ATPase 11)
- PUF60 (poly(U) binding splicing factor 60)
- RAB22A (RAB22A, member RAS oncogene family)
- RAE1 (ribonucleic acid export 1)
- RARRES1 (retinoic acid receptor responder 1)
- RET (ret proto-oncogene)
- RIN2 (Ras and Rab interactor 2)
- RNPS1 (RNA binding protein with serine rich domain 1)
- S100A2 (S100 calcium binding protein A2)
- S100A7 (S100 calcium binding protein A7)
- SETX (senataxin)
- SFN (stratifin)
- SLC16A3 (solute carrier family 16 member 3)
- SMC4 (structural maintenance of chromosomes 4)
- SUV39H1 (SUV39H1 histone lysine methyltransferase)
- TCP1 (t-complex 1)
- TFAP2C (transcription factor AP-2 gamma)
- TIPARP (TCDD inducible poly(ADP-ribose) polymerase)
- TOP2A (DNA topoisomerase II alpha)
- TOX3 (TOX high mobility group box family member 3)
- TPX2 (TPX2 microtubule nucleation factor)
- TRAPPC3 (trafficking protein particle complex subunit 3)
- TRIM29 (tripartite motif containing 29)
- TUBB4B (tubulin beta 4B class IVb)
- TXLNA (taxilin alpha)
- UBE2C (ubiquitin conjugating enzyme E2 C)
- UBE2S (ubiquitin conjugating enzyme E2 S)
- USP22 (ubiquitin specific peptidase 22)
- VAPB (VAMP associated protein B and C)
- VCP (valosin containing protein)
- WDR82 (WD repeat domain 82)
- YWHAE (tyrosine 3-monooxygenase/tryptophan 5-monooxygenase activation protein epsilon)
- ZNF217 (zinc finger protein 217)
